Organism: Homo sapiens
Source: Harmonizome dataset LINCS L1000 CMAP Signatures of Differentially Expressed Genes for Small Molecules
Set type: small molecule perturbation
Association: gene-small molecule associations by differential expression of gene following small molecule perturbation
Measurement: gene expression by L1000 assay

Increased expression (62):
ECHDC2, WFS1, ANK3, HLA-G, TACSTD2, PALLD, TTC39A, CD44, SST, TFF3, GALNT7, CD55, NEFH, CHRDL1, CCNG2, SLIT2, AZU1, TACC2, BST2, ABCA1, TSPAN8, TMEM100, PLA2G2A, FLRT3, CTSG,
NPDC1, MT1E, BEX1, LGALS3BP, DDX42, HLA-E, PRKCI, CD36, MX1, CYP4B1, C1QB, F13A1, ARMCX2, 1060P11.3, IFI27, EEF1A2, FABP4, MVP, TFF1, C1QA, INAVA, IFI44L, ADIRF, PLEKHM1, ANXA3,
FUT8, ISG15, ATP2A3, SRPX, MSLN, MT1X, HLA-B, PSMB8, IRF9, FOLH1, PLAAT3, MFAP5

Decreased expression (66):
- ANP32E (acidic nuclear phosphoprotein 32 family member E)
- APOBEC3B (apolipoprotein B mRNA editing enzyme catalytic subunit 3B)
- ASPM (assembly factor for spindle microtubules)
- AURKA (aurora kinase A)
- BIRC5 (baculoviral IAP repeat containing 5)
- CCNA2 (cyclin A2)
- CCNB2 (cyclin B2)
- CCNF (cyclin F)
- CDC20 (cell division cycle 20)
- CDC25A (cell division cycle 25A)
- CDC25B (cell division cycle 25B)
- CDC42EP3 (CDC42 effector protein 3)
- CDCA3 (cell division cycle associated 3)
- CDK1 (cyclin dependent kinase 1)
- CDKN3 (cyclin dependent kinase inhibitor 3)
- CEACAM5 (CEA cell adhesion molecule 5)
- CEACAM6 (CEA cell adhesion molecule 6)
- CENPA (centromere protein A)
- CENPF (centromere protein F)
- CEP55 (centrosomal protein 55)
- CYP1B1 (cytochrome P450 family 1 subfamily B member 1)
- DLGAP5 (DLG associated protein 5)
- FOXM1 (forkhead box M1)
- FSCN1 (fascin actin-bundling protein 1)
- FXYD5 (FXYD domain containing ion transport regulator 5)
- GLIPR1 (GLI pathogenesis related 1)
- H2AZ2 (H2A.Z variant histone 2)
- HMGB2 (high mobility group box 2)
- HMGB3 (high mobility group box 3)
- HMMR (hyaluronan mediated motility receptor)
- HPRT1 (hypoxanthine phosphoribosyltransferase 1)
- KIF20A (kinesin family member 20A)
- KRT15 (keratin 15)
- LAPTM4B (lysosomal protein transmembrane 4 beta)
- LBR (lamin B receptor)
- MALL (mal, T cell differentiation protein like)
- MKI67 (marker of proliferation Ki-67)
- MMP12 (matrix metallopeptidase 12)
- MMP9 (matrix metallopeptidase 9)
- MTSS1 (MTSS I-BAR domain containing 1)
- MYBL1 (MYB proto-oncogene like 1)
- MYLK (myosin light chain kinase)
- NELL2 (neural EGFL like 2)
- NETO2 (neuropilin and tolloid like 2)
- NRGN (neurogranin)
- NUSAP1 (nucleolar and spindle associated protein 1)
- PLK1 (polo like kinase 1)
- PRC1 (protein regulator of cytokinesis 1)
- PSIP1 (PC4 and SRSF1 interacting protein 1)
- PTTG1 (PTTG1 regulator of sister chromatid separation, securin)
- RACGAP1 (Rac GTPase activating protein 1)
- RAI14 (retinoic acid induced 14)
- RRAS2 (RAS related 2)
- RUNX3 (RUNX family transcription factor 3)
- S100A2 (S100 calcium binding protein A2)
- S100A7 (S100 calcium binding protein A7)
- STMN1 (stathmin 1)
- TGFBI (transforming growth factor beta induced)
- TMEM158 (transmembrane protein 158)
- TNC (tenascin C)
- TOP2A (DNA topoisomerase II alpha)
- TPX2 (TPX2 microtubule nucleation factor)
- TSPYL5 (TSPY like 5)
- UBE2C (ubiquitin conjugating enzyme E2 C)
- UBR7 (ubiquitin protein ligase E3 component n-recognin 7)
- YKT6 (YKT6 vesicular SNARE protein)

Gene list: BRD-K51313569_palbociclib_HT29_24_h_0.04_um
